Set: AB-42-AI99_0.1uM
Species: Homo sapiens
Database: Harmonizome dataset NIBR DRUG-seq U2OS MoA Box Gene Expression Profiles
Description: Dose=0.1uM, NS 1619, Large Conductance K(Ca) 1.1 (BK, maxi K+) Channel Activators targeting KCNMA1 (Novartis, 4552)
Link: https://pubchem.ncbi.nlm.nih.gov/compound/4552
Set type: drug perturbation
Association: gene-drug perturbation associations by differential expression of gene following drug perturbation
Measurement: gene expression by RNA-seq

Increased expression (1):
CSNK2B
